Organism: Rattus norvegicus
Source: Enrichr library DrugMatrix
Set type: genes differentially expressed in rat or human cells and tissues after a compound
Resource: https://ntp.niehs.nih.gov/drugmatrix/

Up-regulated or higher (292):
Rrbp1 Tacr1 Mrpl43 Icam1 Srsf11 Gk Ube2b Pacc1 Ankrd46 Apoa2 Capn15 Akap4 Ndufb11 Marchf6 Jade1 Man1a1 Rnf128 Xylb Asgr1 Rcbtb2 Maob Ndufs6 Tcp11l2 Lrpprc Calm2
Arf4 Tpp1 Fmo5 Asgr2 Usp14 Retreg1 Micos10 Mtpn Uqcrh Ca3 Cox5a Ece1 Fabp7 Aldh6a1 Snrnp27 Pxmp2 Hypk Psmb4 Rps3a Psme1 Stradb Dennd5a Ppif Stat3 Aldh3a2
Psmc1 Hmgb1 C3 Cdc50a Echs1 Uba2 Serpina10 Dusp7 Gamt A2m S100b Chchd3 Ankrd13c Serpina3n C2 Apcs Nlrp6 Cfl1 Atp5mc1 Psma6 Depp1 Atp6ap2 Pecr Selenow Stt3b
Glod5 Fetub Bri3 Pgcka1 Ptgr1 Rpl35a Hspe1 Ccl6 Atp5mc2 Ces1c Ei24 Dnajc9 Jtb Gjb1 Rpl18 Nedd8 Fech Cpq Atp5f1c Popdc2 Cpt1a Vegfa Adi1 Psme2 Ebpl
C1qb Nqo1 Nipsnap1 Rpl6 Snrnp25 Rpl39 C1qbp Zfp598 Ufsp2 Adh1c Nme2 Thada Atp5pb Fh Tsen34 Cdo1 Adora3 Farsb Atp6v1f Ahcy Spp2 Kdelr2 Tspan12 SULT1C1 Gchfr
Ndufa5 Rbp1 Slc40a1 Kcna2 Rad23b Lipc Cstb Fam193b Ndufs2 Il1rap Son Rnasek Rps10 Lyplal1 Yipf5 Cfi Sub1 Cib1 Ppp2r1b Fkbp1a Lypla2 Mtss1 Ctsh Hif1a Smpd1
Itpa Scp2 Tmed7 Mtarc1 Sert1 Rbis Selenof Gclm Pop5 Sorbs1 Stard10 Mrps35 Atp5mf Fmo3 Pxylp1 Cdh1 Smad5 Rpsa Gpha2 Irf2bpl Rdh16 Cycs Chpt1 Cd63 Pabir1
Cyp2c11 Gsta2 Ubl3 Lamp2 Mrps30 Dstn Lamtor2 Ybx3 Macroh2a1 Rps8 Rrp7a Avpr1a Timm10 Polr2g Cltc Lsm5 Atp5f1a Fads1 Fndc3a Nipsnap3a Gstm1 Plau Rack1 Pcbp1 Sult1e1
Ndfip1 LOC366772 Sod1 Hdip1 Tmbim6 Timm8a1 Tmed9 Usp33 RGD1564906 Tmem97 C4bpb Selenoh Cnot10 Upb1 Ivns1abp Tpt1 Rpl29 Pgam1 Auh Pigr Decr1 Rps20 Vps51 Vdac2 Zfand6
Lyve1 Cxcl1 Ninj1 Urod Proc Chdh Phb2 Selenoi Fabp1 Comt Sult2a1 Plbd2 Cmpk1 Grpel1 Cyp2c6 Mdh2 Hmga2 Rps17 Tardbp Cr1l Itih3 Tgoln2 C1h19orf12 Trappc13 Pck1
Araf Hsd17b6 Tfam Slc25a3 Bzw1 Hsd17b2 Sult1a1 Gdi2 Cept1 Tmed2 Acaa2 Slco1a1 Timm23 Cxxc5 Rps7-ps20 Itih4 Amacr Akr1d1 Cyp2e1 Arl8b Gadd45a Uqcrc2 Smpdl3a Clta Btbd1
Id2 Dnaja2 Snrpel1 Zc3h15-ps3 C10h5orf15 Cyp1a2 Mbl1 Laptm4b Sec11a Agt Fyttd1 Fth1 Eci3 Glul Urah Luc7l2 Hprt1

Down-regulated or lower (308):
Aadac, Abat, Abcb11, Abcc6, Abhd14b, Abhd8, Abi1, Acaa1b, Acadl, Acadm, Acads, Acadvl, Acat1, Acly, Acp2, Acsl1, Acsl4, Acss2, Acta2, Adra2b, Adtrp, Agpat2, Akr1a1, Alb, Amfr,
Anapc11, Anapc2, Apoa5, Apoc1, Apoe, Arhgef19, Asic3, Tat, Atp5mc3, Atp6v1c1, Azgp1, Baat, Babam2, Banf1, Bmal1, Bsg, Bud31, C18h18orf32, C9, Cavin3, Ccdc167, Ccdc22, Ccdc47, Ccs, Cd302,
Cdv3l1, Cert1, Ces1e, Chst10, Churc1, Cideb, Cisd1, Clpp, Clpx, Cmc1, Cops6, Copz1, Cox7b, Cpb2, Cpn1, Creg1, Crem, Crot, Ctdsp1, Cth, Ctsc, Cxcl12, Cyb5a, Cyp2a2, Cyp2c22,
Cyp3a18, Cyp3a23-3a1, Cyp4f6, Cyp51, Cyp7a1, Dcxr, Ddc, Desi2, Dhrs1, Dmgdh, Dnajc3, Uox, Dnpep, Dpys, Dus1l, Eef1b2, Ehhadh, Eif2s1, Eif3g, Eif4a1, Ephx1, Erp29, Faap24, Fads2, Fasn,
Fbxo9, Fbxw5, Fcna, Fgb, Furin, G0s2, G6pc1, Gadd45gip1, Gars1, Gbe1, Gc, Gck, Gckr, Gda, Ghdc, Gldc, Gnb1, Gnmt, Grhpr, Gstt3, Guk1, Haao, Hacl1, Hadh, Hadhb,
Hao2, Hbs1l, Hexa, Hikeshi, Hmgcs1, Hmgn1, Hnrnpm, Hp, Hpn, Hrg, HSD3B, Hsd3b7, Hspa5, Hspa8, Hspb3, Iah1, Idi1, Inhbe, Insig2, Isca2, Katnbl1, Kdelr1, Khk, Klkb1, Lamtor4,
LOC120101643, Lrp1, Ltap1, Macrod1, Mag, Manf, Map2k5, Mat1a, Mcee, Mgat4b, Mgst1, Minpp1, Mrfap1, Mrpl15, Mrpl30, Mrps5, Mrps7, Msmo1, Mst1, Mvd, Mvk, Mxd4, Myd88, Naxe, Ncln,
Ndufb8, Nfatc4, Nfe2l2, Nit1, Nlgn2, Nomo1, Notch2, Nptxr, Nr1h3, Nr1h4, Nubp1, Nudt7, Orm1, Osgin1, P4hb, Pah, Park7, Pbld1, Pdia3, Pdia5, Pemt, Pfkfb1, Pgap6, Pgrmc1, Phlda3,
Phpt1, Pitpnb, Pklr, Plpp3, Pmvk, Polr2i, Pon1, Ppa1, Ppdpf, Ppp1ca, Ppp1r3c, Prelid1, Prodh2, Psma4, Psmb3, Psmb7, Psmd13, Psmd4, Pts, Puf60, Rab17, Rab6a, Rai14, Rarres2, Rbbp7,
Rbm8a, Rcl1, Rdh11, Retsat, RGD1309362, RGD1565157, Rida, Rnase4, Rnpep, Rpl10a, Rpl21, Rpl32, Rps11, Rps15, Rps6, RT1-Da, Samm50, Sar1b, Sdc2, Sdf2l1, Sdhb, Sec63, Selenbp1, Selenop, Sephs2,
Serp1, Serpina3c, Serpina3m, Serpind1, Serping1, Serpini2, Sf3b2, Sigmar1, Slc22a18, Slc22a7, Slc25a25, Slc27a2, Slc66a2, Slco2b1, Slpi, Snw1, Socs2, Sparc, Spcs3, Srsf5, St3gal6, Stac3, Stap2, Stmp1, Suclg1,
Sumo3, Swi5, Taldo1, Tbca, Tcp1, Timm13, Tln2, Tmem176a, Tmem205, Tmem223, Tmem256, Tmpo, Tnfsf12, Tprg1l, Trnt1, Tsc22d1, Tsku, Tst, Tubb4b, Txn1, Txnip, Ubqln1, Uqcc2, Uso1, Usp3,
Vamp4, Vkorc1, Wbp1l, Wdr83os, Wfdc2, Yrdc, Ythdf3, Znrf1

Set: Nisoldipine-15 mg/kg in Water-Rat-Liver-1d
